# CPC005 A375 24H-citalopram hydrobromide-10.0

Organism: Homo sapiens
Source: Enrichr library LINCS L1000 Chem Pert
Set type: genes differentially expressed after treatment with a drug or compound
Resource: https://clue.io/

Up-regulated or higher (36):
- NPRL3 (NPR3 like, GATOR1 complex subunit)
- PDE4DIP (phosphodiesterase 4D interacting protein)
- CD4 (CD4 molecule)
- WWC2 (WW and C2 domain containing 2)
- CYP2E1 (cytochrome P450 family 2 subfamily E member 1)
- PPIA (peptidylprolyl isomerase A)
- EPB41L2 (erythrocyte membrane protein band 4.1 like 2)
- RREB1 (ras responsive element binding protein 1)
- CD40 (CD40 molecule)
- ZXDC (ZXD family zinc finger C)
- SFRP1 (secreted frizzled related protein 1)
- ZWILCH (zwilch kinetochore protein)
- SIGLEC8 (sialic acid binding Ig like lectin 8)
- DNMT1 (DNA methyltransferase 1)
- RPA1 (replication protein A1)
- MSX1 (msh homeobox 1)
- FSD1 (fibronectin type III and SPRY domain containing 1)
- PGAM1 (phosphoglycerate mutase 1)
- SPICE1 (spindle and centriole associated protein 1)
- ATP6V0E1 (ATPase H+ transporting V0 subunit e1)
- NPEPL1 (aminopeptidase like 1)
- PPFIBP2 (PPFIB scaffold protein 2)
- LONP2 (lon peptidase 2, peroxisomal)
- CD163 (CD163 molecule)
- ARID4B (AT-rich interaction domain 4B)
- NPR1 (natriuretic peptide receptor 1)
- GYG2 (glycogenin 2)
- APMAP (adipocyte plasma membrane associated protein)
- PPP2R5B (protein phosphatase 2 regulatory subunit B'beta)
- ASPN (asporin)
- POM121L9P (POM121 transmembrane nucleoporin like 9, pseudogene)
- ZXDB (zinc finger X-linked duplicated B)
- PTPRF (protein tyrosine phosphatase receptor type F)
- RBKS (ribokinase)
- ZWINT (ZW10 interacting kinetochore protein)
- SPATA6 (spermatogenesis associated 6)

Down-regulated or lower (26):
CACNB2, GUCY1B1, NALF2, ADAR, C2CD2, CALCRL, MAST2, THRA, KLK13, BBIP1, ABCG1, ICAM1, OXA1L, PGRMC1, ADA, H2AC11, RPP38, DLEC1, AGL, ALDH3A2, TMEM109, DRD1, IKBKB, IL1R1, ABHD5,
ZNF91
